4EGI-1_HepG2/C3A
Homo sapiens, Harmonizome dataset Tahoe Therapeutics Tahoe 100M Perturbation Atlas

4EGI-1 perturbation in HepG2/C3A cell line (Tahoe Therapeutics)

Set type: drug perturbation
Association: gene-drug perturbation associations by differential expression of gene following drug perturbation
Measurement: gene expression by RNA-seq

Increased expression (100):
- IGFBP1 (insulin like growth factor binding protein 1)
- AKAP12 (A-kinase anchoring protein 12)
- SERPINA3 (serpin family A member 3)
- PDLIM5 (PDZ and LIM domain 5)
- HIVEP2 (HIVEP zinc finger 2)
- HSP90AB1 (heat shock protein 90 alpha family class B member 1)
- EEF2 (eukaryotic translation elongation factor 2)
- MBNL2 (muscleblind like splicing regulator 2)
- GMDS (GDP-mannose 4,6-dehydratase)
- IGF2 (insulin like growth factor 2)
- PTPRN2 (protein tyrosine phosphatase receptor type N2)
- SPTBN1 (spectrin beta, non-erythrocytic 1)
- GCLC (glutamate-cysteine ligase catalytic subunit)
- CTSB (cathepsin B)
- MBNL1 (muscleblind like splicing regulator 1)
- CD55 (CD55 molecule (Cromer blood group))
- ASPH (aspartate beta-hydroxylase)
- KYNU (kynureninase)
- PLCB1 (phospholipase C beta 1)
- TNS1 (tensin 1)
- SRGAP1 (SLIT-ROBO Rho GTPase activating protein 1)
- CRIM1 (cysteine rich transmembrane BMP regulator 1)
- NR3C1 (nuclear receptor subfamily 3 group C member 1)
- FOXP1 (forkhead box P1)
- SVIL (supervillin)
- ANKRD1 (ankyrin repeat domain 1)
- GRB10 (growth factor receptor bound protein 10)
- PAWR (pro-apoptotic WT1 regulator)
- EGFR (epidermal growth factor receptor)
- FAM107B (family with sequence similarity 107 member B)
- RPL3 (ribosomal protein L3)
- INTS6 (integrator complex subunit 6)
- DSPP (dentin sialophosphoprotein)
- SYNE1 (spectrin repeat containing nuclear envelope protein 1)
- AKAP9 (A-kinase anchoring protein 9)
- SORBS1 (sorbin and SH3 domain containing 1)
- HPCAL1 (hippocalcin like 1)
- LPP (LIM domain containing preferred translocation partner in lipoma)
- PDE4D (phosphodiesterase 4D)
- PALLD (palladin, cytoskeletal associated protein)
- RAB3B (RAB3B, member RAS oncogene family)
- LMO7 (LIM domain 7)
- EEF1A1 (eukaryotic translation elongation factor 1 alpha 1)
- RAI14 (retinoic acid induced 14)
- ACTG1 (actin gamma 1)
- DCBLD2 (discoidin, CUB and LCCL domain containing 2)
- HSPA8 (heat shock protein family A (Hsp70) member 8)
- EEPD1 (endonuclease/exonuclease/phosphatase family domain containing 1)
- SQSTM1 (sequestosome 1)
- GFPT1 (glutamine--fructose-6-phosphate transaminase 1)
- ZNF804A (zinc finger protein 804A)
- GAREM1 (GRB2 associated regulator of MAPK1 subtype 1)
- ITGA6 (integrin subunit alpha 6)
- NFAT5 (nuclear factor of activated T cells 5)
- TMED2 (transmembrane p24 trafficking protein 2)
- HIVEP1 (HIVEP zinc finger 1)
- COPA (coat protein complex I subunit alpha)
- GBE1 (1,4-alpha-glucan branching enzyme 1)
- GSK3B (glycogen synthase kinase 3 beta)
- PABPC1 (poly(A) binding protein cytoplasmic 1)
- RBM19 (RNA binding motif protein 19)
- CSGALNACT2 (chondroitin sulfate N-acetylgalactosaminyltransferase 2)
- AGAP1 (ArfGAP with GTPase domain, ankyrin repeat and PH domain 1)
- SLC4A7 (solute carrier family 4 member 7)
- SLC7A11 (solute carrier family 7 member 11)
- ENPP1 (ectonucleotide pyrophosphatase/phosphodiesterase 1)
- MACF1 (microtubule actin crosslinking factor 1)
- HSP90AA1 (heat shock protein 90 alpha family class A member 1)
- ERN1 (endoplasmic reticulum to nucleus signaling 1)
- GK (glycerol kinase)
- RPS7 (ribosomal protein S7)
- EIF2AK3 (eukaryotic translation initiation factor 2 alpha kinase 3)
- ABTB2 (ankyrin repeat and BTB domain containing 2)
- FAT1 (FAT atypical cadherin 1)
- ITPR3 (inositol 1,4,5-trisphosphate receptor type 3)
- ACSL5 (acyl-CoA synthetase long chain family member 5)
- CTNNAL1 (catenin alpha like 1)
- CAPRIN2 (caprin family member 2)
- APP (amyloid beta precursor protein)
- TRIO (trio Rho guanine nucleotide exchange factor)
- EIF4G1 (eukaryotic translation initiation factor 4 gamma 1)
- ANXA2 (annexin A2)
- DTNA (dystrobrevin alpha)
- MMAB (metabolism of cobalamin associated B)
- SOD2 (superoxide dismutase 2)
- ARHGAP26 (Rho GTPase activating protein 26)
- RSU1 (Ras suppressor protein 1)
- TNFRSF21 (TNF receptor superfamily member 21)
- CMSS1 (cms1 ribosomal small subunit homolog)
- STK39 (serine/threonine kinase 39)
- SND1 (staphylococcal nuclease and tudor domain containing 1)
- PMM2 (phosphomannomutase 2)
- BRD2 (bromodomain containing 2)
- SERBP1 (SERPINE1 mRNA binding protein 1)
- TNFAIP8 (TNF alpha induced protein 8)
- PGM3 (phosphoglucomutase 3)
- MKLN1 (muskelin 1)
- PEAK1 (pseudopodium enriched atypical kinase 1)
- DNAJC3 (DnaJ heat shock protein family (Hsp40) member C3)
- ANXA5 (annexin A5)

Decreased expression (100):
- SERPINE1 (serpin family E member 1)
- MT2A (metallothionein 2A)
- GPC3 (glypican 3)
- SERPINA1 (serpin family A member 1)
- TPT1 (tumor protein, translationally-controlled 1)
- RPL11 (ribosomal protein L11)
- FN1 (fibronectin 1)
- RPLP1 (ribosomal protein lateral stalk subunit P1)
- ACSL4 (acyl-CoA synthetase long chain family member 4)
- FBF1 (Fas binding factor 1)
- TIMP1 (TIMP metallopeptidase inhibitor 1)
- RPS6 (ribosomal protein S6)
- RPS24 (ribosomal protein S24)
- LRMDA (leucine rich melanocyte differentiation associated)
- FTL (ferritin light chain)
- SCD (stearoyl-CoA desaturase)
- RPL35A (ribosomal protein L35a)
- SLC38A2 (solute carrier family 38 member 2)
- ZMYND8 (zinc finger MYND-type containing 8)
- GAPDH (glyceraldehyde-3-phosphate dehydrogenase)
- RPS19 (ribosomal protein S19)
- GNAS (GNAS complex locus)
- EHBP1 (EH domain binding protein 1)
- RPL37A (ribosomal protein L37a)
- RPS21 (ribosomal protein S21)
- C3 (complement C3)
- TMSB10 (thymosin beta 10)
- FNDC3B (fibronectin type III domain containing 3B)
- TRIM26 (tripartite motif containing 26)
- RPL34 (ribosomal protein L34)
- GPC6 (glypican 6)
- RPLP2 (ribosomal protein lateral stalk subunit P2)
- ELL2 (elongation factor for RNA polymerase II 2)
- RPL23 (ribosomal protein L23)
- PLOD2 (procollagen-lysine,2-oxoglutarate 5-dioxygenase 2)
- ERRFI1 (ERBB receptor feedback inhibitor 1)
- RBM39 (RNA binding motif protein 39)
- RPL26 (ribosomal protein L26)
- MAML2 (mastermind like transcriptional coactivator 2)
- PDGFB (platelet derived growth factor subunit B)
- SDC4 (syndecan 4)
- APOE (apolipoprotein E)
- RRBP1 (ribosome binding protein 1)
- NPAS2 (neuronal PAS domain protein 2)
- MARCKS (myristoylated alanine rich protein kinase C substrate)
- RERE (arginine-glutamic acid dipeptide repeats)
- NKD1 (NKD inhibitor of Wnt signaling pathway 1)
- VPS54 (VPS54 subunit of GARP complex)
- ISG15 (ISG15 ubiquitin like modifier)
- PTCHD4 (patched domain containing 4)
- RPS27A (ribosomal protein S27a)
- LOC112694756 (uncharaterized LOC112694756)
- RALGAPA2 (Ral GTPase activating protein catalytic subunit alpha 2)
- APOA2 (apolipoprotein A2)
- PTMA (prothymosin alpha)
- EPAS1 (endothelial PAS domain protein 1)
- S100A9 (S100 calcium binding protein A9)
- RPS29 (ribosomal protein S29)
- APOB (apolipoprotein B)
- CPE (carboxypeptidase E)
- EIF2AK2 (eukaryotic translation initiation factor 2 alpha kinase 2)
- AMBP (alpha-1-microglobulin/bikunin precursor)
- RPS23 (ribosomal protein S23)
- UBE2D2 (ubiquitin conjugating enzyme E2 D2)
- MAN1A1 (mannosidase alpha class 1A member 1)
- EGR1 (early growth response 1)
- JMJD1C (jumonji domain containing 1C)
- TGFBI (transforming growth factor beta induced)
- CFB (complement factor B)
- STAT1 (signal transducer and activator of transcription 1)
- RPL31 (ribosomal protein L31)
- GPAM (glycerol-3-phosphate acyltransferase, mitochondrial)
- RNF213 (ring finger protein 213)
- UGP2 (UDP-glucose pyrophosphorylase 2)
- RPS13 (ribosomal protein S13)
- RPS14 (ribosomal protein S14)
- RPL12 (ribosomal protein L12)
- TM4SF1 (transmembrane 4 L six family member 1)
- EML4 (EMAP like 4)
- TM9SF3 (transmembrane 9 superfamily member 3)
- SLC16A3 (solute carrier family 16 member 3)
- APOC1 (apolipoprotein C1)
- RBM25 (RNA binding motif protein 25)
- DHRS2 (dehydrogenase/reductase 2)
- RPL32 (ribosomal protein L32)
- RPS16 (ribosomal protein S16)
- ETFB (electron transfer flavoprotein subunit beta)
- RAB1A (RAB1A, member RAS oncogene family)
- AHSG (alpha 2-HS glycoprotein)
- TNFSF14 (TNF superfamily member 14)
- HSP90B1 (heat shock protein 90 beta family member 1)
- DNAH17 (dynein axonemal heavy chain 17)
- VCL (vinculin)
- APOA1 (apolipoprotein A1)
- IER3 (immediate early response 3)
- RPS10 (ribosomal protein S10)
- LRRTM4 (leucine rich repeat transmembrane neuronal 4)
- SOS1 (SOS Ras/Rac guanine nucleotide exchange factor 1)
- IFITM1 (interferon induced transmembrane protein 1)
- RPL19 (ribosomal protein L19)
